# GBP1

Organism: Homo sapiens
Source: Harmonizome dataset LINCS L1000 CMAP CRISPR Knockout Consensus Signatures
Set type: gene perturbation
Association: gene-gene associations by differential expression of gene A following perturbation of gene B
Measurement: gene expression by L1000 assay

guanylate binding protein 1, interferon-inducible. Guanylate binding protein expression is induced by interferon. Guanylate binding proteins are characterized by their ability to specifically bind guanine nucleotides (GMP, GDP, and GTP) and are distinguished from the GTP-binding proteins by the presence of 2 binding motifs rather than 3. [provided by RefSeq, Jul 2008] (NCBI Entrez Gene Database, 2633)

Increased expression (249):
CASP10 CLIC5 PCNA SCNN1A ATF3 ASS1 TSPAN8 KLK10 SLPI SORL1 S100P LCN2 LAMB1 FCGBP KLK8 MUC16 TSPAN12 DLK1 MXRA5 IFI27 MAGEA3 IGF2BP3 CEACAM5 KLK6 AKR1B10
SELENOP KLK7 ZBED2 DDX11 ATP10B NPTX2 CXCL14 C3 SLC26A3 GBP2 XK E2F2 PDGFRL NPIPB3 CEACAM7 RAB11FIP1 WT1 BHLHE41 HK2 VDAC1 LRRC15 PCK1 BST2 CREG1 SMCO4
LYPD1 VAMP8 HSPA6 AHNAK2 SPON1 IFI16 XIC H1-2 PDGFA PTCH1 DDX42 PDZD2 SYNPO PIP5K1B TMEM140 DHRS7 S100A9 L1CAM SAT1 NVL TCIM CXCL10 DMAC2L SINHCAF ZMYND8
CLEC2B TNFSF10 DERA RXYLT1 MAB21L2 TNFSF4 DNAJC12 TRIM14 PAEP COL10A1 PCSK1 LGALS4 RBM47 LGALS3BP DMTF1 SST CNDP2 SCGB2A1 CXADR ZNF185 MUC5B PRKX RNF144A OSBPL3 DOK5
PRDX4 ADD3 SGCE SCG5 PEG10 CP ATP1A1 IGLL1 ITIH5 ANGPTL2 ARPC1B HOXD1 H2AC6 COG7 DCHS1 CD58 ADGRG2 ZNF217 BAMBI EPS8L1 MEIS1 TM4SF1 BTG3 FABP1 EDN3
CDH6 MYO1D DUSP5 TCTA KLK5 DEFB1 SPRY4 KRT20 LGALS13 CD55 SRPX2 FMO1 CLCA4 CD320 LAMA4 PODXL PDGFD TFAP2C ZMAT3 CITED1 MSLN CAMK2N1 NQO2 CHAC1 DDHD2
DLD RELB COL11A1 GNAS E2F5 PLGRKT GCNT3 CDKN1A PPFIBP1 ZFP36 PDZK1IP1 NR0B1 LINC00623 RANBP9 OPTN IL1RAP NOL3 MEN1 PRG2 UBR7 ATP6V1B1 FUCA1 ABCC4 GALNT6 MEP1A
GULP1 EFNA1 STEAP1 GCG MDK F2RL1 CHST15 PI3 MS4A12 TBCB FRZB PRKCD TRAPPC3 NAMPT SKAP2 HILPDA ABHD11 IFIT3 AIM2 BIK BLTP2 CEACAM1 FABP7 HSD17B2 COL1A2
DEPP1 SH3GLB1 FCGR2A UCHL3 GIMAP4 HSD11B2 CST6 SOCS2 GAS1 MAGEA12 IRF1 PTP4A3 XPO7 DTX4 BLVRB MB FIS1 SERPINA5 PUDP SCEL SPARC TMEM100 CFI COL3A1 GALNT14
B3GNT3 TARBP1 HTR3A CTSK PLXNB2 STK10 ENPP1 MUC2 NID2 JADE3 RPP38 GLCE PPL USP6NL PSMB9 KIAA0040 DYRK3 VCAM1 HOMER1 ORC1 CCNB2 PROM1 SHROOM2 MMD

Decreased expression (250):
TSPYL5 RNH1 BEX1 CST3 TPD52L1 CTSZ BASP1 LTF BAG3 MACF1 CRYM ALDH2 ZBTB18 PENK PLPP3 HLA-DQA1 ALCAM FBN2 SLC4A4 TGM2 ETNPPL NDRG2 SMAD3 PPP1R3C AKAP7
CTSH DDAH1 SRC MMP7 STK26 CA2 CFD SERPINB2 FHL1 CCP110 CORO1C SCGB1A1 NKX3-1 HSD17B6 PSD3 PDZRN3 G0S2 PCP4 CES1 TMSB15A MT1M RPS4Y1 ELOVL5 RASGRP1 HSPH1
RNF167 LSM5 PDLIM4 EFEMP1 AGT CCL19 STC2 ZIC1 GABRP SNAP25 EREG ANXA1 DKK1 S100A10 POSTN FMO3 MYBL1 ACTC1 LEPR ABAT EIF5 EFHD1 CDC42EP3 HPGD ADCY2
GSTA4 SPOCK1 TBX3 INHBA H1-0 CYP2B6 ELN FGR RFC5 ENC1 FRY PPM1H RTL8C HERPUD1 CNN1 PIN1 TSPO HNRNPM PYGL NFE2L2 RGS4 DCK TPPP3 PDE4DIP CCR7
KCNAB1 MNAT1 NETO2 TSPOAP1 ASPH GRIA2 FLNA KCND3 QKI ZNF423 TCF7L1 ANXA5 IRF8 TTN GNA11 SLC16A1 ENO2 RAB23 ATP1A2 CYP1B1 CCL22 LYST ZMYM2 FPGS LUC7L3
CAPN6 GTPBP8 MYO1B MLLT11 PITX3 LGR5 GZMK TAF15 OXA1L DES HGF TAGLN2 DRC9 ACSM3 KRT5 ADAMTS1 SFRP1 EXPH5 GLIPR1 GLUL NAV2 TMEM47 RTN4 AXL INPP5A
ABL1 PRR16 SFTPC NUSAP1 SERP1 SLC27A3 SLC1A2 SFTPD GJA1 CYP27A1 CHFR SNRNP70 AZGP1 CD2 MTARC2 DNAJB6 SEC62 LTBP2 HNMT SPART FCER1A PGC EPHX1 SORBS3 PLOD2
STC1 RIMS3 H2AX UBE2V2 ANPEP EFHD2 AUTS2 HSPG2 ILF3 MYBPC1 GLS TM7SF2 DCXR PTGIS ERBB4 SMAD7 ATP6V0E2 TRPS1 CACNA1A CHSY1 SGK1 ROCK1 DEPTOR CDK17 FAM50B
CHORDC1 GRN ELAPOR1 COTL1 KRT7 PDLIM2 CD81 LYN BLTP3B PHACTR2 MDFIC EYA1 BTF3P11 HNRNPA0 APH1A QSOX1 MS4A1 SCUBE2 CACNA2D2 SPATS2L FGF2 ALDH1A3 MGLL PLXNA2 VPS51
LYZ CXCL12 CTPS1 ZNF281 EIF5A RASA4 NEFH GATA3 PSRC1 FBP1 CHRDL1 SLC39A6 MMP14 PRR7 SLCO4A1 ZMIZ2 DNMT1 HDHD5 SIGIRR TNFAIP8 HSPB8 RNASE6 GSN IFRD2 SERPINI1

Link: https://ncbi.nlm.nih.gov/gene/2633
